Gene list: icSARS CoV_60Hour_23365422_GSE33267
Species: Homo sapiens
Database: Harmonizome dataset GEO Signatures of Differentially Expressed Genes for Viral Infections
Study: GSE33267
Link: http://www.ncbi.nlm.nih.gov/geo/query/acc.cgi?acc=GSE33267
Set type: virus perturbation
Association: gene-virus associations by differential expression of gene following viral infection
Measurement: gene expression by microarray

Increased expression (300):
ADAM32, NGF, RHEBL1, OR8D4, AR, DHX8, KRTAP19-1, ABHD14B, FAAH2, PTX3, PITX3, HOXA11, HSD17B10, RBBP9, THBS1, STARD4, POU2F3, SIGMAR1, KRABD3, BACE1, OR2M4, CSN1S1, THY1, TUBA1B, NECAP2,
PHF20, LINC02897, GPATCH3, IFIT3, ZNF226, XDH, TRIM25, RNASE10, TBC1D7, UCHL1, PRR11, HCN3, B3GALNT2, LPAR3, PGC, MYO5B, SSTR3, FRAS1, SPANXN3, GUSB, CORO1B, ART3, PSG4, CYP4A11, LCORL,
AGFG2, ABCA1, FAM151B, CRYBA2, HSPB9, SGSM1, EWSAT1, TJP3, SPATA46, PIGS, AQP9, NSUN7, BMX, LRRC52, ANKLE1, LIN7B, WHRN, LTB, MOG, USP20, GC, MSH5, VCX2, KLC4, PER2,
G6PD, NOTCH1, BMP2, PPP1R1C, NOTO, KLF4, EXOSC5, DHFR2, HLA-DRA, DRC11, LCOR, ANKRD23, GSTM4, COA1, OGFOD2, TADA1, PGA3, TIPE3, KBTBD6, ARFGAP2, ZBTB7A, DPEP3, CCDC27, ALDH3B2, IFT172,
ANKRD40, C16orf82, ZNF70, TCL1A, INPP5J, GNG12, SAMD9L, PNMT, OR11L1, FLRT3, PKDREJ, HCP5, SPON1, RPA2, CCDC166, PLA2G4D, PCDHB19P, CPA3, SLC4A5, ADM2, GUCA2A, YY1, EFCAB11, ASPA, NR4A1,
QPCTL, CYP11A1, PART1, STAC3, PRKAA1, TLK2, PDZK1, LOC100505776, ZNF385A, SLC16A9, TMX1, SMU1, DDX19A, SMTNL2, BCAR1, C15orf40, BTAF1, PHTF2, NMUR2, ITIH4, SCYL3, NAAA, IL6, KLK2, OXSM,
LOC286071, SLC35D2, MMP8, MT2A, VIP, BST2, EXOSC3, FGD4, HEMGN, HES3, PIGP, KLHL6, FAM193A, DCAF5, CILP2, ZC3H7A, LILRB3, PRDX1, FIGLA, ATP2B4, ATP6V0E2, PVRIG, PSD, FNDC11, DMRT3,
GGACT, ZBTB7B, CORO1A, TMEM156, TJAP1, TERT, HOXC10, LONP1, SULT1A3, PRMT8, RUSF1, HOXA2, ACAP2, ZNF532, ZIC3, SLC4A4, SCGB1A1, GTPBP3, SSRP1, PEX5L, RIPOR3, PTPRR, DAG1, SNCAIP-AS3, NEXN,
TCIM, OSTM1, ENO1, TP53I3, BDKRB2, NR1D2, RHOD, DTYMK, GLOD4, RUVBL2, PSG6, REX1BD, TMEM196, CRYBG2, C17orf58, GZMK, ESCO1, HLA-H, TMT1A, ZNF484, TMEM88, FNDC10, POLR2G, MCRS1, PSMA8,
MAGOH, SESN3, HTRA1, KLK10, LOC643085, PLN, SMOC2, SCAF8, CECR3, ABCA5, BCR, FAM78B, ALG3, C8orf74, HMGN3, PKM, PFKM, NAPEPLD, KRTAP9-3, C18orf54, TNFSF10, TMEM109, APIP, NOX4, TMEM38A,
EXOC3, CCDC102A, H3C4, ZC3H12C, H4C1, GDF5, IFI27, MYMK, SACK1F, KRTAP1-1, ZNF568, SCNN1D, GNL3, DAB2IP, IRX2, C3orf38, MED31, CNOT8, DPY19L1, EPS15L1, KBTBD13, MARCHF3, FNIP1, LYZL1, SNTG2,
CCDC9B, CA1, SLC19A1, TMEM121, UBA52, BLOC1S2, RSPO3, GFM2, SLCO4A1, XAF1, PFN3, SSTR2, METTL1, NAT1, YIPF4, SCAF4, ZNF624, ELAC2, TAF4B, C2orf81, RENBP, PSMB9, CLDN18, GCFC2, ALX3

Decreased expression (300):
PMF1, HEBP1, S100A6, AGT, OR51M1, MSLN, EDEM3, LOC100129361, RC3H1, MAPK11, TTC29, CARMIL1, NLRC5, SNHG5, SCP2, SLC22A11, TIMP4, CALM2, COMMD10, LINC02210, ETV4, DENND3, OTUD5, ANKHD1-EIF4EBP3, ABHD1,
CSH2, CTBP1, MRO, TCN1, CCDC170, NRM, RAPGEF3, VRK1, OR1G1, PARP2, UBE3D, PRR23A, GRK3, UBE2L6, RRAGD, USF2, NR1I2, RNASEK, CKMT1B, RPL13, ZSWIM1, FBXL19, MLIP, CHMP7, CHMP2B,
LOC727944, PEMT, ZNF296, LINC00528, B3GNT9, ALKBH2, LOC100130458, GPRC5C, FLRT1, PABPN1, ATF3, EHD1, FKBP2, NRXN3, NECTIN3, CLRN3, MRPL24, GSTM3, SLC16A5, WAS, OPRM1, PTS, POLG2, NGB, RRP12,
FER, SLC34A3, DHH, FGF17, PSAPL1, RPH3AL, TPX2, RASSF10, ZNF223, PRP4K, MAPKAPK2, EHD3, RHOB, HAGH, ING3, EFHC2, ADH1C, GRM5, CTRL, RGS13, SLC35B1, IGFBP7, MPP4, UGT1A8, TK1,
CHCHD4, SYNRG, OR4P4, PTER, KIF12, SLC25A35, DYNLT1, ART5, NOLC1, GET3, KLF9, CASP8AP2, GSTA3, FOXO1, RAB3C, DRC4, CSPG4P1Y, CDC50A, CDRT15, CYSLTR1, SSBP3, ARHGEF11, CCP110, AMBN, TMEM191B,
MUC2, YARS1, ST18, SLC12A9, SEMA3G, TOMM40L, PDE7B, SEPTIN11, IRAG2, SEC22C, PRPF8, FDCSP, RUMY4, PGM2L1, PADI3, AIP, SLC45A4, PPP1R12B, C1QL3, TRIM7, KLC1, ACTA1, TASL, FRS2, SHISA3,
APOBEC3B, DNAJC12, AAMP, TMEM135, PABPC4, C10orf53, DDX25, ZNRF2, MIF, IMPDH2, TGM5, FANCD2, SSNA1, CRMP1, FOXQ1, KIAA0319L, EMB, LPCAT3, PLCB3, NEU4, PSMD8, UGT1A6, CLUL1, FAAP20, TMEM248,
BLOC1S4, XBP1, PEX6, EIF5, SFRP5, ZFP14, SOWAHD, PCDHGA7, DHX36, ANKRD44, LMTK2, ARHGDIG, ALG13, USE1, ATP6V0A2, CREB3, ARK2N, GSTA4, AP3M1, HOXB-AS3, ARL11, CDK2, DNAJC11, ERICH6B, LOC729970,
MCF2L, GCN1, AQR, OR2A9P, ASNS, DACT2, GABBR2, PRDX6, ALKBH5, ZFP92, LOC100506990, SYT14, CRB1, TLE5, METAP1, FAM76A, DZIP1L, H2BC17, HIVEP2, PMEPA1, ADNP, ITPKC, OAZ3, EXOC6, ATP6V1B1,
SPOUT1, HSD17B7P2, PLGLB2, SCGB1D1, WDR11, OR7G3, PBXIP1, ANAPC15, SCG5, TNMD, RRN3P1, DSCR9, MEOX2, EIF3H, CD52, APOL3, TIMM23, NREP, LOC402125, LOC100287166, EMILIN2, NEK11, RNF144B, DLX5, SDCCAG8,
ERCC6L2, FBXW11, SOX2, SAXO6, IL17F, ADAD1, TMEM270, ZIK1, PDGFRL, CD300LD, FAM234B, PURG, MTFR1, CCR10, CCDC47, GRB2, MMACHC, SNX24, MDP1, SACM1L, DSC3, SMPD3, RRAGB, SERHL2, ILF2,
LMNA, SPINK14, IFT70B, OSGEPL1, INTS9, LINC00623, PRDX4, D21S2088E, TRAF4, ALKBH6, PDSS2, LOC440934, KIF17, THYN1, SMG9, SYDE2, CCDC51, STX16, HMG20B, ELL2, UCN2, LRRC46, ISG20, TBL1XR1, LOC440895
